# LJP005 HS578T 3H-CGP-60474-0.12

Organism: Homo sapiens
Source: Enrichr library LINCS L1000 Chem Pert
Set type: genes differentially expressed after treatment with a drug or compound
Resource: https://clue.io/

Up-regulated or higher (46):
- EPHA3 (EPH receptor A3)
- ST6GALNAC2 (ST6 N-acetylgalactosaminide alpha-2,6-sialyltransferase 2)
- LCN2 (lipocalin 2)
- IFITM2 (interferon induced transmembrane protein 2)
- GNA15 (G protein subunit alpha 15)
- SEMA3B (semaphorin 3B)
- MGLL (monoglyceride lipase)
- SELENOP (selenoprotein P)
- NKTR (natural killer cell triggering receptor)
- GOLGA8A (golgin A8 family member A)
- CHST15 (carbohydrate sulfotransferase 15)
- AP3S1 (adaptor related protein complex 3 subunit sigma 1)
- IFIT1 (interferon induced protein with tetratricopeptide repeats 1)
- RASGRP1 (RAS guanyl releasing protein 1)
- FEZ2 (fasciculation and elongation protein zeta 2)
- EIF5A (eukaryotic translation initiation factor 5A)
- LTA4H (leukotriene A4 hydrolase)
- IFITM1 (interferon induced transmembrane protein 1)
- IGFBP2 (insulin like growth factor binding protein 2)
- IFI6 (interferon alpha inducible protein 6)
- RUBCNL (rubicon like autophagy enhancer)
- MDK (midkine)
- CASP6 (caspase 6)
- BLNK (B cell linker)
- OSBPL10 (oxysterol binding protein like 10)
- FOLR1 (folate receptor alpha)
- CRABP1 (cellular retinoic acid binding protein 1)
- CCND2 (cyclin D2)
- GPC4 (glypican 4)
- TPGS2 (tubulin polyglutamylase complex subunit 2)
- CERS6 (ceramide synthase 6)
- ANKRD36B (ankyrin repeat domain 36B)
- XIST (X inactive specific transcript)
- SERPINA5 (serpin family A member 5)
- QPCT (glutaminyl-peptide cyclotransferase)
- S100P (S100 calcium binding protein P)
- PRKCI (protein kinase C iota)
- SCNN1A (sodium channel epithelial 1 subunit alpha)
- PFKM (phosphofructokinase, muscle)
- ADK (adenosine kinase)
- CLIC5 (CLIC family member 5)
- BBX (BBX high mobility group box domain containing)
- OPHN1 (oligophrenin 1)
- TSPAN8 (tetraspanin 8)
- RAB4A (RAB4A, member RAS oncogene family)
- WASHC4 (WASH complex subunit 4)

Down-regulated or lower (81):
ABCF3, ADAMTS1, ADM, ARL4C, ATAD2, BAG3, BAMBI, BTG1, CCL19, CCNE2, CCNF, CCR7, CDC25A, CDCA4, CEBPB, CITED2, CX3CR1, DDIT4, DEPP1, DNAJB1, ENPP2, GADD45A, GADD45B, GATA2, GATA6,
GNE, GSPT2, HES1, HILPDA, HMOX1, HOXA10, HOXA5, ID2, IER2, IER3, IER5, IMP3, JADE1, JMJD6, JUNB, KLF11, KLF4, KLHL21, MAFF, MCL1, MT1G, MT1H, MT1X, MT2A, MYBL1,
MYC, NFIL3, NKX3-1, NOP56, PCNA, PLIN2, PMP22, POP7, PTGER4, RUNX3, SDC4, SGK1, SLC20A1, SLC38A2, SLC5A3, SOX4, SPRED2, SRGN, SUV39H1, TBX3, TGFBR3, TIPARP, TLR4, TOB1, TSC22D2,
VCAN, VEGFA, XBP1, ZEB2, ZFP36L1, ZFP36L2
